# CRCGN015_HEPG2_48H:B08

Organism: Homo sapiens
Source: Harmonizome dataset Carcinogenome Chemical Perturbation Carcinogenicity Signatures
Set type: small molecule perturbation
Association: gene-small molecule perturbation associations by differential expression of gene following small molecule perturbation
Measurement: gene expression by L1000 assay

(2s)-2-amino-4-(2-aminophenyl)-4-oxobutanoic acid 32.3 um perturbation at 48 h in HEPG2 (Carcinogenome)

Increased expression (25):
INPP4B PRKCQ ST6GALNAC2 PACSIN3 PRKCH MAP2K5 XPNPEP1 SMARCD2 ZFP36 FZD7 CRELD2 TYRP1 TMEM109 SHBG HDAC2 TYR VAT1 GPR143 ITM2A SLC25A24 BFSP1 CD34 RNPS1 FHL5 HTR2B

Decreased expression (16):
PUF60, MAP4K4, RAI14, UFM1, NCBP3, FOXC1, HSD17B10, TM9SF3, MPDU1, LPIN2, TRIT1, GTF3C3, SCRIB, BOP1, PDCL3, OPLAH
